Gene set: CPC017 SKB 24H-mibefradil dihydrochloride-10.0
Species: Homo sapiens
Database: Enrichr library LINCS L1000 Chem Pert
Set type: genes differentially expressed after treatment with a drug or compound
Resource: https://clue.io/

Up-regulated or higher (48):
AAK1, ABI2, ADAMTS8, ADAP1, ALDH18A1, BATF, BNIP3, CD24, CD4, CEP57, DHRS7, DNAI2, DNTTIP2, DTNA, DTNB, EDA, EIF4B, EIF4E, ERG28, GIT2, GPR65, GUF1, HDGFL3, IFNGR1, IGFBP1,
IGFBP2, INHBE, KCNF1, LAMB4, LAX1, LDLR, LMX1B, MVB12B, NFIB, NOL7, NRG1, OPRM1, PDHX, PLEKHH3, PPP2R5B, PRX, RASA1, SCYL3, SLC26A1, SLC38A7, SOX11, TMT1A, ZKSCAN5

Down-regulated or lower (113):
PIN1, BCLAF1, ACOX1, ENPP4, CHMP4A, CHRNG, APOE, CYRIB, HCG4B, LINC00588, MRPS2, ZNF813, EIF2B3, COQ4, CTTN, CAMK2A, CD58, CPS1, BLVRA, IMPDH1, HAGH, DYRK2, PAX8, NFE2L2, PNLIPRP2,
FNDC3A, ALOX5, DHRS2, F8, ARIH1, CA6, FDFT1, NR2F6, OGT, FAM135A, PMP22, COL6A2, ADM, IKBKE, ST3GAL6, TPD52L2, LINC01558, GYS1, ACAN, DLEC1, DDO, FMO2, CREB1, FUBP1, APOOL,
DLX2, WDR83OS, EPS8, ACTG1, BSPRY, EXTL1, CLSTN1, GNG5, CHIC2, DNASE1L2, COL4A6, ABCG1, C22orf31, HMGCR, PGRMC1, PGAP4, DOCK6, BRD4, PYGL, HEPH, PIGB, ACAD8, DOCK4, NALF2, HGF,
ANXA7, BMAL1, DAAM2, LAMA3, MAPKBP1, CREBBP, MAPKAPK5, COMMD8, CACNB1, UBE2J1, CRLF2, GRN, KAT6A, ACYP2, ATXN2L, ADSL, DGCR6L, SGCB, CALCB, ACAP1, TNFRSF11B, GABRR2, PRKCD, BZW1, SUB1,
CPS1-IT1, ADAM17, C2, GNL3L, ERLIN1, ATG3, MNAT1, CHD7, GAS1, RARB, POLE2, NPBWR2, ATP5MJ
